Gene set: palbociclib
Species: Homo sapiens
Database: Harmonizome dataset LINCS L1000 CMAP Chemical Perturbation Consensus Signatures
Set type: small molecule perturbation
Association: gene-small molecule associations by differential expression of gene following small molecule perturbation
Measurement: gene expression by L1000 assay

Decreased expression (5):
- KIF11 (kinesin family member 11)
- ASPM (assembly factor for spindle microtubules)
- CENPF (centromere protein F)
- KIF15 (kinesin family member 15)
- TPX2 (TPX2 microtubule nucleation factor)
